Organism: Homo sapiens
Source: Harmonizome dataset Carcinogenome Chemical Perturbation Carcinogenicity Signatures
Set type: small molecule perturbation
Association: gene-small molecule perturbation associations by differential expression of gene following small molecule perturbation
Measurement: gene expression by L1000 assay

Increased expression (42):
MAMLD1 TCEA2 POLD4 MAPKAPK5 CETN3 DYRK3 IL1B E2F2 ST6GALNAC2 TIMM22 EPN2 BOLA1 PKIG IL4R ETFB NOTCH1 FAH FHL2 COMP PPIE PCK2 EIF4EBP1 NLRP4 HOXD10 PNKP
ABHD6 ECH1 NUCB2 DLL3 IL24 CNPY3 BPHL MRPL37 PDCD10 ECI2 PHKA1 TROAP TOMM34 FGD1 GALE HGFAC P2RX2

Decreased expression (23):
- MSMO1 (methylsterol monooxygenase 1)
- HMGCS1 (3-hydroxy-3-methylglutaryl-CoA synthase 1)
- GRWD1 (glutamate rich WD repeat containing 1)
- ANKRD10 (ankyrin repeat domain 10)
- HMGCR (3-hydroxy-3-methylglutaryl-CoA reductase)
- NSDHL (NAD(P) dependent 3-beta-hydroxysteroid dehydrogenase NSDHL)
- CEMIP2 (cell migration inducing hyaluronidase 2)
- SYNE2 (spectrin repeat containing nuclear envelope protein 2)
- INSIG1 (insulin induced gene 1)
- S100A4 (S100 calcium binding protein A4)
- RGS2 (regulator of G protein signaling 2)
- SOAT2 (sterol O-acyltransferase 2)
- SQLE (squalene epoxidase)
- MVD (mevalonate diphosphate decarboxylase)
- CYP51A1 (cytochrome P450 family 51 subfamily A member 1)
- DNAJC15 (DnaJ heat shock protein family (Hsp40) member C15)
- ACLY (ATP citrate lyase)
- TCTA (T cell leukemia translocation altered)
- LPIN1 (lipin 1)
- LIG4 (DNA ligase 4)
- KCNK1 (potassium two pore domain channel subfamily K member 1)
- CREB1 (cAMP responsive element binding protein 1)
- UTRN (utrophin)

Gene list: CRCGN016_MCF10A.TP53.M_24H:D08
tributyltin 0.33 um perturbation at 24 h in MCF10A.TP53.M (Carcinogenome)
